Organism: Homo sapiens
Source: Enrichr library LINCS L1000 Chem Pert
Set type: genes differentially expressed after treatment with a drug or compound
Resource: https://clue.io/

Up-regulated or higher (52):
- VAV3 (vav guanine nucleotide exchange factor 3)
- PLEKHA5 (pleckstrin homology domain containing A5)
- MTSS1 (MTSS I-BAR domain containing 1)
- CYBA (cytochrome b-245 alpha chain)
- CSRP2 (cysteine and glycine rich protein 2)
- ZIC1 (Zic family zinc finger 1)
- ADA2 (adenosine deaminase 2)
- CDKN1B (cyclin dependent kinase inhibitor 1B)
- AKR1C1 (aldo-keto reductase family 1 member C1)
- HOMER3 (homer scaffold protein 3)
- TLE1 (TLE family member 1, transcriptional corepressor)
- TCF4 (transcription factor 4)
- TNFSF10 (TNF superfamily member 10)
- MKNK2 (MAPK interacting serine/threonine kinase 2)
- RUNX1T1 (RUNX1 partner transcriptional co-repressor 1)
- PBX1 (PBX homeobox 1)
- KRT7 (keratin 7)
- TNS1 (tensin 1)
- GJA1 (gap junction protein alpha 1)
- TSC22D3 (TSC22 domain family member 3)
- NUPR1 (nuclear protein 1, transcriptional regulator)
- EPHA3 (EPH receptor A3)
- TMT1A (thiol methyltransferase 1A)
- SERPINA3 (serpin family A member 3)
- DUSP1 (dual specificity phosphatase 1)
- DPT (dermatopontin)
- VCAN (versican)
- CXCR4 (C-X-C motif chemokine receptor 4)
- NR1D2 (nuclear receptor subfamily 1 group D member 2)
- NHERF1 (NHERF family PDZ scaffold protein 1)
- ID3 (inhibitor of DNA binding 3)
- NPR3 (natriuretic peptide receptor 3)
- CLEC11A (C-type lectin domain containing 11A)
- FGFR3 (fibroblast growth factor receptor 3)
- DCN (decorin)
- MFAP2 (microfibril associated protein 2)
- CXCL12 (C-X-C motif chemokine ligand 12)
- ASPN (asporin)
- BGN (biglycan)
- AKR1C2 (aldo-keto reductase family 1 member C2)
- CFB (complement factor B)
- MEIS2 (Meis homeobox 2)
- OSR2 (odd-skipped related transciption factor 2)
- PAPSS2 (3'-phosphoadenosine 5'-phosphosulfate synthase 2)
- ID2 (inhibitor of DNA binding 2)
- CRYAB (crystallin alpha B)
- CXCL14 (C-X-C motif chemokine ligand 14)
- RASGRP1 (RAS guanyl releasing protein 1)
- FKBP5 (FKBP prolyl isomerase 5)
- SULT1A1 (sulfotransferase family 1A member 1)
- TPBG (trophoblast glycoprotein)
- MFAP5 (microfibril associated protein 5)

Down-regulated or lower (99):
- ADM (adrenomedullin)
- ADORA2B (adenosine A2b receptor)
- ALDH1A3 (aldehyde dehydrogenase 1 family member A3)
- AMIGO2 (adhesion molecule with Ig like domain 2)
- ANXA3 (annexin A3)
- AREG (amphiregulin)
- ARHGEF2 (Rho/Rac guanine nucleotide exchange factor 2)
- ARL4C (ARF like GTPase 4C)
- BHLHE40 (basic helix-loop-helix family member e40)
- CCK (cholecystokinin)
- CCND1 (cyclin D1)
- CD55 (CD55 molecule (Cromer blood group))
- CHERP (calcium homeostasis endoplasmic reticulum protein)
- CHI3L1 (chitinase 3 like 1)
- CORO2B (coronin 2B)
- CSNK1E (casein kinase 1 epsilon)
- CTSB (cathepsin B)
- CXCL8 (C-X-C motif chemokine ligand 8)
- DCBLD2 (discoidin, CUB and LCCL domain containing 2)
- DDX3Y (DEAD-box helicase 3 Y-linked)
- DUSP4 (dual specificity phosphatase 4)
- DUSP5 (dual specificity phosphatase 5)
- DUSP6 (dual specificity phosphatase 6)
- EFNB2 (ephrin B2)
- EGR1 (early growth response 1)
- EGR2 (early growth response 2)
- EGR3 (early growth response 3)
- ELK3 (ETS transcription factor ELK3)
- EMP1 (epithelial membrane protein 1)
- EPHA2 (EPH receptor A2)
- EREG (epiregulin)
- ETS2 (ETS proto-oncogene 2, transcription factor)
- ETV5 (ETS variant transcription factor 5)
- EXT1 (exostosin glycosyltransferase 1)
- F2RL1 (F2R like trypsin receptor 1)
- F3 (coagulation factor III, tissue factor)
- FCMR (Fc mu receptor)
- FHL2 (four and a half LIM domains 2)
- FOSL1 (FOS like 1, AP-1 transcription factor subunit)
- FOXF1 (forkhead box F1)
- G0S2 (G0/G1 switch 2)
- GBP1 (guanylate binding protein 1)
- GEM (GTP binding protein overexpressed in skeletal muscle)
- GNG11 (G protein subunit gamma 11)
- HBEGF (heparin binding EGF like growth factor)
- HES1 (hes family bHLH transcription factor 1)
- HMGA2 (high mobility group AT-hook 2)
- HPCAL1 (hippocalcin like 1)
- IER3 (immediate early response 3)
- IFITM1 (interferon induced transmembrane protein 1)
- IGF2BP3 (insulin like growth factor 2 mRNA binding protein 3)
- IL1B (interleukin 1 beta)
- ITGA6 (integrin subunit alpha 6)
- KLF10 (KLF transcription factor 10)
- KYNU (kynureninase)
- LDLR (low density lipoprotein receptor)
- LGR5 (leucine rich repeat containing G protein-coupled receptor 5)
- LIF (LIF interleukin 6 family cytokine)
- LPIN1 (lipin 1)
- MAFF (MAF bZIP transcription factor F)
- MAT2A (methionine adenosyltransferase 2A)
- MMD (monocyte to macrophage differentiation associated)
- MYC (MYC proto-oncogene, bHLH transcription factor)
- NAV3 (neuron navigator 3)
- NPTX1 (neuronal pentraxin 1)
- NRIP1 (nuclear receptor interacting protein 1)
- NT5E (5'-nucleotidase ecto)
- OSBPL3 (oxysterol binding protein like 3)
- PHACTR1 (phosphatase and actin regulator 1)
- PHLDA1 (pleckstrin homology like domain family A member 1)
- PHLDA2 (pleckstrin homology like domain family A member 2)
- PLAU (plasminogen activator, urokinase)
- PLAUR (plasminogen activator, urokinase receptor)
- PRSS3 (serine protease 3)
- SATB1 (SATB homeobox 1)
- SH2B3 (SH2B adaptor protein 3)
- SINHCAF (SIN3-HDAC complex associated factor)
- SLC20A1 (solute carrier family 20 member 1)
- SLC2A3 (solute carrier family 2 member 3)
- SMURF2 (SMAD specific E3 ubiquitin protein ligase 2)
- SORL1 (sortilin related receptor 1)
- SOX9 (SRY-box transcription factor 9)
- SPRY2 (sprouty RTK signaling antagonist 2)
- SPRY4 (sprouty RTK signaling antagonist 4)
- STC1 (stanniocalcin 1)
- STEAP1 (STEAP family member 1)
- STX1A (syntaxin 1A)
- TBX2 (T-box transcription factor 2)
- TCL1A (TCL1 family AKT coactivator A)
- TFF1 (trefoil factor 1)
- TGFA (transforming growth factor alpha)
- TM4SF1 (transmembrane 4 L six family member 1)
- TMC5 (transmembrane channel like 5)
- TMEM158 (transmembrane protein 158)
- TNFRSF11B (TNF receptor superfamily member 11b)
- TRIM2 (tripartite motif containing 2)
- TSC22D1 (TSC22 domain family member 1)
- TSPAN8 (tetraspanin 8)
- ZFP36L1 (ZFP36 like 1 zinc finger CCCH-type)

Gene list: LJP006 MCF10A 3H-gefitinib-0.12
